Organism: Homo sapiens
Source: Harmonizome dataset Carcinogenome Chemical Perturbation Carcinogenicity Signatures
Set type: small molecule perturbation
Association: gene-small molecule perturbation associations by differential expression of gene following small molecule perturbation
Measurement: gene expression by L1000 assay

Increased expression (27):
LCN2, PPARG, STIMATE, NOTCH1, P4HTM, DYNLT3, ABCC5, PLS1, PRKCH, IKBKE, NPDC1, KIFBP, ANO1, GNA11, ETS1, EPN2, HPRT1, CCL2, NFATC3, PMM2, MAPKAPK5, EDN1, COPS7A, TPRA1, CDC23,
TAC4, QSOX1

Decreased expression (33):
- ZNF586 (zinc finger protein 586)
- OXA1L (OXA1L mitochondrial inner membrane insertase)
- IARS2 (isoleucyl-tRNA synthetase 2, mitochondrial)
- YTHDF1 (YTH N6-methyladenosine RNA binding protein F1)
- CSK (C-terminal Src kinase)
- CDC20 (cell division cycle 20)
- SLC7A5 (solute carrier family 7 member 5)
- CCDC86 (coiled-coil domain containing 86)
- CASP7 (caspase 7)
- LAP3 (leucine aminopeptidase 3)
- MAPK13 (mitogen-activated protein kinase 13)
- ST6GALNAC2 (ST6 N-acetylgalactosaminide alpha-2,6-sialyltransferase 2)
- SLC35F2 (solute carrier family 35 member F2)
- TARBP1 (tRNA guanosine 2 -O-methyltransferase TARBP1)
- KDM3A (lysine demethylase 3A)
- VDAC1 (voltage dependent anion channel 1)
- LOC124907782 (dual specificity protein phosphatase 22)
- CCNB2 (cyclin B2)
- RNF167 (ring finger protein 167)
- HLA-DMA (major histocompatibility complex, class II, DM alpha)
- TCTN1 (tectonic family member 1)
- ICAM3 (intercellular adhesion molecule 3)
- HSPA8 (heat shock protein family A (Hsp70) member 8)
- NRIP1 (nuclear receptor interacting protein 1)
- HEATR1 (HEAT repeat containing 1)
- YME1L1 (YME1 like 1 ATPase)
- HYOU1 (hypoxia up-regulated 1)
- BTNL8 (butyrophilin like 8)
- LMBRD1 (LMBR1 domain containing 1)
- ROBO3 (roundabout guidance receptor 3)
- ZNF134 (zinc finger protein 134)
- ERC2 (ELKS/RAB6-interacting/CAST family member 2)
- CCT8 (chaperonin containing TCP1 subunit 8)

Gene set: CRCGN009_HEPG2_24H:L02
aspirin 19.9 um perturbation at 24 h in HEPG2 (Carcinogenome)
